Organism: Homo sapiens
Source: Harmonizome dataset LINCS L1000 CMAP CRISPR Knockout Consensus Signatures
Set type: gene perturbation
Association: gene-gene associations by differential expression of gene A following perturbation of gene B
Measurement: gene expression by L1000 assay

Increased expression (250):
DNAJA3, MAP7, IFI27, IFIT1, CXCL10, IFI6, HOPX, SPINK2, TSPAN13, CXCL14, LMO3, RSAD2, AQP1, ISG15, IFI44L, GJA1, ADIRF, RGS5, BST2, IFIT3, SPARCL1, IFI44, TRIM22, RAPGEF5, ARHGAP29,
CPE, NUDT9, ENPP1, CXCL11, RNASE1, SPRED2, MTUS1, LRRC17, CXCL9, CD320, LGALS3BP, IFIT5, DAPK1, HERC6, LY6E, ADGRF5, ERG, OAS3, IL13RA2, MALL, ID1, GBP1, RFTN1, PCK1, FABP1,
GGT1, GNG11, DDX60, PLAAT4, SMYD3, LPAR1, HSPB1, QDPR, IFIT2, SLC15A2, CD93, GNAI1, RIGI, PLPP1, CBX1, PSMB9, PLK1, MX1, TYMS, SH3BGRL, SCRG1, MLLT3, IFI35, MN1, SLC26A3,
CADM1, PPA1, OAS1, LANCL1, MCAM, FGFR3, ICAM2, PTHLH, NKX2-1, LAMP5, LSM5, CXCL13, SERPINI1, LAMC1, ERLIN2, ENPP2, RET, STOM, LAPTM4B, TPD52, PNMA2, TAP1, PLA1A, DCLK1, F2RL1,
OAS2, ID3, CGA, AMH, CLU, XIC, SP110, FCN3, THY1, HERC5, SNX7, NEDD9, ADGRG6, RIDA, MTCL1, COL2A1, SEH1L, CD69, HILPDA, PEX3, ADCY9, ITM2A, UGT2A3, GUCY1A1, ACAT2,
DOCK9, MPZL2, PSMB8, XBP1, CD200, CYB5A, SLC3A1, HAVCR1, IMPA2, PTPRD, MEP1A, H1-4, TCTA, CTSK, REEP1, TSFM, CYTL1, ADD3, TRIM14, IFITM1, GRK5, DYNLL1, KCNE4, PRDX4, GSTM3,
TMEM50B, LYPLA1, GUCY1B1, MT1M, KRT20, AGTR1, SEMA6A, OGT, LRP2, GLUD1, HEXB, MFAP2, JADE3, NDNF, NANOG, SFTPC, NR3C1, TMEM106B, ITPRID2, DNM1L, DYNLT1, PRSS3, DDX17, SFTPB, NFU1,
NFIB, TCF4, CEL, ERAP1, ERLIN1, GCH1, SCGB1D2, FKBP1B, RBPMS, RXYLT1, IRF7, LDB2, CNN3, CDH17, FAM162A, RBBP8, PBX3, SCUBE2, RNF38, PRKCZ, SOD3, HINT1, TSC22D1, CNOT7, FASN,
CDH5, NNMT, EPB41L4B, C2CD5, ABCC4, PIEZO2, NDFIP1, STAT1, SKP1, ACAT1, HSD17B2, RHOBTB2, COL3A1, EFHD1, TFPI, SELE, MRPS28, PARP12, CA4, DPP4, LAMB1, FAM13A, NRGN, VWF, CD36,
MCUR1, UBE2L6, SLC16A1, MAST4, XAF1, GGTLC1, DPYSL3, PDE8B, HMGB3, CYP39A1, APOD, SFTPD, MEF2C, PPP3CA, TBL1XR1, PITPNB, MAT2A, NDUFB6, TSHR, HSPB8, AMACR, TSPAN3, PLAAT3, FAM169A, IGFBP6

Decreased expression (249):
LCN2, CXCL8, LTF, TCN1, CXCL1, S100A9, GABRP, KYNU, PI3, SLPI, CHAC1, MMP7, CYP1B1, TUBB2A, HLA-DQA1, SERPINA3, PDZK1IP1, SNCA, LY6D, NT5DC2, KRT19, COG7, TGFBI, CRISP3, C5AR1,
CXCL5, RNF167, TGFA, UCP2, CSTA, S100A7, TACSTD2, DEFB1, NCOA3, FLNA, TFRC, EMP1, NELL2, POU2AF1, QPCT, TXLNA, KRT16, CD1C, TFF1, NQO1, STC1, TGM2, CLEC4A, RHCG, EYA2,
PLAUR, NPEPL1, CKAP4, FCN1, MUC5AC, ANXA1, CLTB, IL17RB, TRIB2, FCER1A, SLC4A1, SERPINA5, TM7SF2, MAL, MUC5B, S100A11, MLXIP, LCK, IRF4, KLK6, POLR2I, ADGRE5, PITX1, CRABP2, SPRR3,
SLC6A14, MAFB, WNT5A, FCGR2B, CCR2, MNDA, NIBAN1, ACTN1, HERPUD1, KRT81, MUC16, INAVA, JAG1, HLA-DRB1, CCL20, KLK11, SLC7A11, HP, OLFM4, FHOD3, ALDH1A3, ADO, SERPINB4, NAMPT, F5,
BLVRB, CCDC69, SERPINF1, LAMB3, S100A8, G0S2, IL10RA, COQ8A, ITGAM, INHBA, FPGS, ARRB2, CRNN, MAD1L1, S100A2, PRDX2, SERPINB3, ANXA2P2, ECHDC2, MYO5A, ALOX5, CTSH, DHRS3, CAPNS1, TMEM45A,
BIK, CYBB, TRIM29, CCL4, ZKSCAN1, EGR2, ARHGEF4, CNN1, ABCC3, HSPA2, RAMP1, CEMIP, PLBD1, RUNX3, ALDH3A1, YBX3, PHLDA1, SAA4, TFPT, IDH2, PPFIBP2, PTGES, TMEM255A, KRT13, STX4,
ZDHHC7, LITAF, JUNB, AOPEP, ZNF394, RASGRP1, ZNF266, KDELR1, DHRS2, LMOD1, ISG20L2, MAGEA3, CDR2L, TNIP1, ATP6V0D1, NR4A2, TNFAIP2, CLDN10, MYCL, IL27RA, SYNGR2, GPNMB, HLA-DPA1, WFDC2, USP3,
CD84, DEFB4A, PALLD, SFRP1, MLF1, LYPD3, FPR1, FAM114A1, CARM1, DRC9, TBC1D8, SEMA3C, S100A12, EGR1, SPATA2L, KLRB1, AQP9, TMPRSS4, ANXA11, ASNS, GYPC, TLR4, MMP12, TMEM158, MVP,
BPGM, CMTM6, LYPD1, PID1, REPIN1, PRKACA, FYB1, ALDH3B1, TLR5, MARCHF1, PDLIM4, BTG2, PIEZO1, ETHE1, PNPLA2, CLEC7A, CD55, ZSWIM8, ALAS2, TMEM132A, SPINT1, OGFRL1, MTMR14, CREB3L1, EPS8L1,
MDK, LYST, IKBKE, TWF2, CLEC10A, C3, AP2S1, AMDHD2, APBA2, PKN1, PIK3CD, KRT6A, OSGIN1, FOXG1, LGALS3, ABCC5, ZYX, DUSP2, TMEM231, IL1RN, LILRA2, SRF, ARID1A, RARRES1

Set: CEACAM16
Link: https://ncbi.nlm.nih.gov/gene/388551
